# CPC006 A375 6H-BRD-K89692698-160.0

Organism: Homo sapiens
Source: Enrichr library LINCS L1000 Chem Pert
Set type: genes differentially expressed after treatment with a drug or compound
Resource: https://clue.io/

Up-regulated or higher (8):
- AGK (acylglycerol kinase)
- ASRGL1 (asparaginase and isoaspartyl peptidase 1)
- BHLHE40 (basic helix-loop-helix family member e40)
- CAV2 (caveolin 2)
- PKP3 (plakophilin 3)
- PODNL1 (podocan like 1)
- SHB (SH2 domain containing adaptor protein B)
- SLC27A3 (solute carrier family 27 member 3)

Down-regulated or lower (4):
- ADRA2A (adrenoceptor alpha 2A)
- CALU (calumenin)
- COX7C (cytochrome c oxidase subunit 7C)
- CPA2 (carboxypeptidase A2)
